# CPC006 HCC515 24H-ku-0063794-10.0

Organism: Homo sapiens
Source: Enrichr library LINCS L1000 Chem Pert
Set type: genes differentially expressed after treatment with a drug or compound
Resource: https://clue.io/

Up-regulated or higher (57):
ADAP1, ADCY9, ALDH4A1, ALOX5AP, ARHGEF16, ARHGEF17, ATF4, ATP2C1, C6orf120, CA4, CACNA1G, CACNA1H, CALM1, CAPN1, CAPN10, CASP6, CD47, CEBPD, CEP68, CLU, CNTLN, CRADD, CUL5, CYP1A2, DNAJA2,
DTX2, EI24, ENSA, EYA2, FBXO11, FFAR2, GREM1, GREM2, HDAC6, HFE, HIGD1B, HNRNPA3, HOXC5, HS2ST1, IPPK, ITGAE, JUN, KLHL27, MAPKBP1, MIA2, MISP, NRSN2, NRTN, PLA2G2E, PRNP,
PRP4K, STK10, TAX1BP1, TCF12, TP53, TRIM13, WIPF2

Down-regulated or lower (61):
- ABI2 (abl interactor 2)
- ADH5 (alcohol dehydrogenase 5 (class III), chi polypeptide)
- AGFG2 (ArfGAP with FG repeats 2)
- AGGF1 (angiogenic factor with G-patch and FHA domains 1)
- AKT1 (AKT serine/threonine kinase 1)
- ALOX12 (arachidonate 12-lipoxygenase, 12S type)
- ALOX12B (arachidonate 12-lipoxygenase, 12R type)
- AMH (anti-Mullerian hormone)
- APC2 (APC regulator of Wnt signaling pathway 2)
- AQP1 (aquaporin 1 (Colton blood group))
- ARAP3 (ArfGAP with RhoGAP domain, ankyrin repeat and PH domain 3)
- ARL1 (ARF like GTPase 1)
- ASS1 (argininosuccinate synthase 1)
- ATP6V1D (ATPase H+ transporting V1 subunit D)
- AURKA (aurora kinase A)
- BDH2 (3-hydroxybutyrate dehydrogenase 2)
- BMP1 (bone morphogenetic protein 1)
- BZW1 (basic leucine zipper and W2 domains 1)
- C3 (complement C3)
- CACNA1I (calcium voltage-gated channel subunit alpha1 I)
- CACYBP (calcyclin binding protein)
- CDC16 (cell division cycle 16)
- CDC27 (cell division cycle 27)
- CDKN2D (cyclin dependent kinase inhibitor 2D)
- CIAO3 (cytosolic iron-sulfur assembly component 3)
- CR2 (complement C3d receptor 2)
- CRB1 (crumbs cell polarity complex component 1)
- CTRC (chymotrypsin C)
- DLEC1 (DLEC1 cilia and flagella associated protein)
- EED (embryonic ectoderm development)
- EPS8 (EGFR pathway substrate 8, signaling adaptor)
- EPS8L2 (EPS8 signaling adaptor L2)
- EXT2 (exostosin glycosyltransferase 2)
- FLJ42627 (uncharacterized LOC645644)
- FOLH1 (folate hydrolase 1)
- GDF10 (growth differentiation factor 10)
- GGTLC2 (gamma-glutamyltransferase light chain 2)
- GPX7 (glutathione peroxidase 7)
- GRID2 (glutamate ionotropic receptor delta type subunit 2)
- HFE (homeostatic iron regulator)
- HSPG2 (heparan sulfate proteoglycan 2)
- IFNA2 (interferon alpha 2)
- IFT122 (intraflagellar transport 122)
- IGFBP1 (insulin like growth factor binding protein 1)
- IGFBP2 (insulin like growth factor binding protein 2)
- KCNJ12 (potassium inwardly rectifying channel subfamily J member 12)
- KXD1 (KxDL motif containing 1)
- LDAH (lipid droplet associated hydrolase)
- NPBWR2 (neuropeptides B and W receptor 2)
- NR2F6 (nuclear receptor subfamily 2 group F member 6)
- OARD1 (O-acyl-ADP-ribose deacylase 1)
- PDIA6 (protein disulfide isomerase family A member 6)
- PMP22 (peripheral myelin protein 22)
- PSMD10 (proteasome 26S subunit, non-ATPase 10)
- PTK2 (protein tyrosine kinase 2)
- PTPRC (protein tyrosine phosphatase receptor type C)
- RFC2 (replication factor C subunit 2)
- ST3GAL6 (ST3 beta-galactoside alpha-2,3-sialyltransferase 6)
- STMN1 (stathmin 1)
- TAFAZZIN (tafazzin, phospholipid-lysophospholipid transacylase)
- TRAM2 (translocation associated membrane protein 2)
